Gene list: CRCGN015_HEPG2_48H:E06
Species: Homo sapiens
Database: Harmonizome dataset Carcinogenome Chemical Perturbation Carcinogenicity Signatures
Description: tricresyl phosphate 11.22 um perturbation at 48 h in HEPG2 (Carcinogenome)
Set type: small molecule perturbation
Association: gene-small molecule perturbation associations by differential expression of gene following small molecule perturbation
Measurement: gene expression by L1000 assay

Increased expression (8):
DNMT3A UBR7 PRR7 PRDM11 PRODH2 MELK ABCF3 SMU1

Decreased expression (4):
- TM9SF3 (transmembrane 9 superfamily member 3)
- PYGL (glycogen phosphorylase L)
- HSD17B10 (hydroxysteroid 17-beta dehydrogenase 10)
- SPAG7 (sperm associated antigen 7)
